Olaparib
Homo sapiens, Enrichr library Proteomics Drug Atlas 2023

Set type: proteins whose abundance changes after treatment with a compound
Resource: https://www.nature.com/articles/s41587-022-01539-0

Up-regulated or higher (148):
ABCC10, ALDH1A3, ALG10B, AMOTL2, ANKRD39, ANLN, ARHGAP19, ARHGEF4, ATE1, ATMIN, ATP9A, ATXN1L, AURKA, AURKB, BLZF1, BRD10, BUB1, BUB1B, CASC3, CCDC91, CCNA1, CCNA2, CCNB1, CCNB2, CDC20,
CDC7, CDCA2, CDCA3, CDCA5, CDCA8, CDKN1A, CENPE, CENPF, CEP104, CKAP2, CKAP2L, CKM, DBF4, DDB2, DLGAP5, DNPH1, DOLK, DYNC2LI1, ECT2, EPB41L1, ESYT2, FAS, FDXR, FGD1, FOXM1,
GALNT5, GDF15, GTSE1, HAS3, HIVEP3, HMMR, HNRNPK, IER5, INCENP, INTU, KCNN4, KIF11, KIF18A, KIF18B, KIF20A, KIF20B, KIF23, KIF2C, KIFC1, KMT2B, KPNA2, LIPT1, LMCD1, LRRC58, LYRM1,
MDM2, MED30, MIS18BP1, MISP3, MNT, NR1D2, NRBP2, NUSAP1, ORC3, OSBPL7, PCTP, PGPEP1, PHLDA3, PIMREG, PLEKHG6, PLEKHH2, PLK1, PMS2, POLH, PPP3CB, PRC1, PRR11, PTPN18, PTPRB, PTTG1,
RACGAP1, RALGAPA2, RASSF1, RBPJL, RNF146, RNFT2, RPL26, RRM2, RRM2B, SACK1D, SARDH, SASS6, SDR16C5, SEMA3F, SEMA4F, SEPTIN4, SF1, SGO1, SGO2, SHCBP1, SIVA1, SLC39A11, SMTN, ST6GALNAC4, SULF2,
SUMO2, TACC3, TDG, TEN1, TK1, TMEM175, TNFRSF6B, TNFSF9, TNKS2, TOP2A, TP53, TP53I3, TP73, TPX2, TRAF3IP2, TROAP, TXNDC16, UBE2C, UBE2S, VMP1, ZNF100, ZNF175, ZNF483

Down-regulated or lower (147):
- ABCA7 (ATP binding cassette subfamily A member 7)
- AKNA (AT-hook transcription factor)
- ALKBH5 (alkB homolog 5, RNA demethylase)
- AP5S1 (adaptor related protein complex 5 subunit sigma 1)
- APOE (apolipoprotein E)
- ARAP2 (ArfGAP with RhoGAP domain, ankyrin repeat and PH domain 2)
- ARHGAP28 (Rho GTPase activating protein 28)
- ATXN7L3B (ataxin 7 like 3B)
- B3GALNT1 (beta-1,3-N-acetylgalactosaminyltransferase 1 (Globoside blood group))
- CARD8 (caspase recruitment domain family member 8)
- CCDC170 (coiled-coil domain containing 170)
- CCDC57 (coiled-coil domain containing 57)
- CCND3 (cyclin D3)
- CDC37 (cell division cycle 37, HSP90 cochaperone)
- CDKN1B (cyclin dependent kinase inhibitor 1B)
- CEBPB (CCAAT enhancer binding protein beta)
- CHSY3 (chondroitin sulfate synthase 3)
- CLGN (calmegin)
- CLOCK (clock circadian regulator)
- CREG1 (cellular repressor of E1A stimulated genes 1)
- CRTC3 (CREB regulated transcription coactivator 3)
- CST6 (cystatin E/M)
- DCAF12 (DDB1 and CUL4 associated factor 12)
- DCLRE1A (DNA cross-link repair 1A)
- DDIT4 (DNA damage inducible transcript 4)
- DDX60L (DExD/H-box 60 like)
- DIPK2A (divergent protein kinase domain 2A)
- DMGDH (dimethylglycine dehydrogenase)
- DNASE1L1 (deoxyribonuclease 1 like 1)
- E2F8 (E2F transcription factor 8)
- EGR1 (early growth response 1)
- ENOX2 (ecto-NOX disulfide-thiol exchanger 2)
- EPS8L1 (EPS8 signaling adaptor L1)
- FAAP24 (FA core complex associated protein 24)
- FAM111B (FAM111 trypsin like peptidase B)
- FAM20C (FAM20C golgi associated secretory pathway kinase)
- FRY (FRY microtubule binding protein)
- FZD1 (frizzled class receptor 1)
- GLI2 (GLI family zinc finger 2)
- GRID1 (glutamate ionotropic receptor delta type subunit 1)
- GSTA1 (glutathione S-transferase alpha 1)
- GTF2IRD1 (GTF2I repeat domain containing 1)
- H1-2 (H1.2 linker histone, cluster member)
- H1-5 (H1.5 linker histone, cluster member)
- HEMK1 (HemK methyltransferase 1, mitochondrial release factors N(5)-glutamine)
- HOXA9 (homeobox A9)
- HPS4 (HPS4 biogenesis of lysosomal organelles complex 3 subunit 2)
- IL10RB (interleukin 10 receptor subunit beta)
- INHBA (inhibin subunit beta A)
- JUN (Jun proto-oncogene, AP-1 transcription factor subunit)
- KLF13 (KLF transcription factor 13)
- KMT5B (lysine methyltransferase 5B)
- KMT5C (lysine methyltransferase 5C)
- LAPTM4A (lysosomal protein transmembrane 4 alpha)
- LARP6 (La ribonucleoprotein 6, translational regulator)
- LCP1 (lymphocyte cytosolic protein 1)
- LMF1 (lipase maturation factor 1)
- LRRC46 (leucine rich repeat containing 46)
- MBNL2 (muscleblind like splicing regulator 2)
- MEST (mesoderm specific transcript)
- MFSD6 (major facilitator superfamily domain containing 6)
- MIIP (migration and invasion inhibitory protein)
- MOB3A (MOB kinase activator 3A)
- MOCS1 (molybdenum cofactor synthesis 1)
- MPHOSPH9 (M-phase phosphoprotein 9)
- MSLN (mesothelin)
- MT1F (metallothionein 1F)
- MT1X (metallothionein 1X)
- MT2A (metallothionein 2A)
- MUC16 (mucin 16, cell surface associated)
- MYO15B (myosin XVB)
- MYO1G (myosin IG)
- N4BP3 (NEDD4 binding protein 3)
- NAB2 (NGFI-A binding protein 2)
- NDFIP1 (Nedd4 family interacting protein 1)
- NEB (nebulin)
- NFYB (nuclear transcription factor Y subunit beta)
- NR1D1 (nuclear receptor subfamily 1 group D member 1)
- ODC1 (ornithine decarboxylase 1)
- ORC1 (origin recognition complex subunit 1)
- PCNX1 (pecanex 1)
- PEF1 (penta-EF-hand domain containing 1)
- PHF1 (PHD finger protein 1)
- PIGW (phosphatidylinositol glycan anchor biosynthesis class W)
- PIK3C2B (phosphatidylinositol-4-phosphate 3-kinase catalytic subunit type 2 beta)
- PIP (prolactin induced protein)
- PIP5K1C (phosphatidylinositol-4-phosphate 5-kinase type 1 gamma)
- PIWIL2 (piwi like RNA-mediated gene silencing 2)
- PJA2 (praja ring finger ubiquitin ligase 2)
- POLR2K (RNA polymerase II, I and III subunit K)
- POLR3K (RNA polymerase III subunit K)
- PPCDC (phosphopantothenoylcysteine decarboxylase)
- PRICKLE3 (prickle planar cell polarity protein 3)
- PRKAA2 (protein kinase AMP-activated catalytic subunit alpha 2)
- PTPRU (protein tyrosine phosphatase receptor type U)
- RAB26 (RAB26, member RAS oncogene family)
- RGS12 (regulator of G protein signaling 12)
- RHOBTB3 (Rho related BTB domain containing 3)
- RNF126 (ring finger protein 126)
- RTN4R (reticulon 4 receptor)
- S100A10 (S100 calcium binding protein A10)
- SATB2 (SATB homeobox 2)
- SDC4 (syndecan 4)
- SDCCAG8 (SHH signaling and ciliogenesis regulator SDCCAG8)
- SEMG2 (semenogelin 2)
- SH3RF2 (SH3 domain containing ring finger 2)
- SIRT3 (sirtuin 3)
- SLC11A2 (solute carrier family 11 member 2)
- SLC29A2 (solute carrier family 29 member 2)
- SLC38A2 (solute carrier family 38 member 2)
- SLC41A2 (solute carrier family 41 member 2)
- SLF2 (SMC5/6 complex localization factor 2)
- SOCS7 (suppressor of cytokine signaling 7)
- SPRED2 (sprouty related EVH1 domain containing 2)
- TANGO2 (transport and golgi organization 2 homolog)
- TCHP (trichoplein keratin filament binding)
- TFPI (tissue factor pathway inhibitor)
- TGFB1I1 (transforming growth factor beta 1 induced transcript 1)
- TMEM40 (transmembrane protein 40)
- TMEM9 (transmembrane protein 9)
- TNFRSF1A (TNF receptor superfamily member 1A)
- TNFRSF21 (TNF receptor superfamily member 21)
- TPGS2 (tubulin polyglutamylase complex subunit 2)
- TRIB3 (tribbles pseudokinase 3)
- TSPAN5 (tetraspanin 5)
- UBE2F (ubiquitin conjugating enzyme E2 F (putative))
- UNG (uracil DNA glycosylase)
- USP43 (ubiquitin specific peptidase 43)
- VDR (vitamin D receptor)
- VIM (vimentin)
- WEE1 (WEE1 G2 checkpoint kinase)
- WIPI1 (WD repeat domain, phosphoinositide interacting 1)
- WSB2 (WD repeat and SOCS box containing 2)
- YAF2 (YY1 associated factor 2)
- ZBED5 (zinc finger BED-type containing 5)
- ZBED6 (zinc finger BED-type containing 6)
- ZBTB14 (zinc finger and BTB domain containing 14)
- ZC3H14 (zinc finger CCCH-type containing 14)
- ZCCHC24 (zinc finger CCHC-type containing 24)
- ZNF146 (zinc finger protein 146)
- ZNF22 (zinc finger protein 22)
- ZNF250 (zinc finger protein 250)
- ZNF367 (zinc finger protein 367)
- ZNF410 (zinc finger protein 410)
- ZNF444 (zinc finger protein 444)
- ZNF655 (zinc finger protein 655)
- ZNF711 (ZFX family zinc finger ZNF711)
